Organism: Homo sapiens
Source: Harmonizome dataset Carcinogenome Chemical Perturbation Carcinogenicity Signatures
Set type: small molecule perturbation
Association: gene-small molecule perturbation associations by differential expression of gene following small molecule perturbation
Measurement: gene expression by L1000 assay

Increased expression (47):
PLEKHJ1, HMGA2, FAT1, FHL2, DCUN1D4, ITGB5, EDN1, TMEM50A, HSD17B11, SQOR, TRIB1, BAMBI, SNRPE, DUSP6, IKBKE, PTPRM, ADSL, RGS4, MMRN1, MAP2K5, LGALS8, GRB10, CST1, MAPK13, TRIM6-TRIM34,
ARHGEF28, HIVEP3, WNT6, IL13RA1, GGT5, SNCA, FOXC2, TUBB6, CYFIP1, SLC25A24, RNF103-CHMP3, ARPC1B, COL9A2, NLRP4, PCYOX1L, HIF1A, ATP8A2, CTNNAL1, NGF, PTCH2, ERN2, PRDM11

Decreased expression (65):
- RPS4Y1 (ribosomal protein S4 Y-linked 1)
- PSMD10 (proteasome 26S subunit, non-ATPase 10)
- RHOB (ras homolog family member B)
- TM9SF3 (transmembrane 9 superfamily member 3)
- ASAH1 (N-acylsphingosine amidohydrolase 1)
- PHGDH (phosphoglycerate dehydrogenase)
- SNX6 (sorting nexin 6)
- PGM1 (phosphoglucomutase 1)
- B4GAT1 (beta-1,4-glucuronyltransferase 1)
- HMGCR (3-hydroxy-3-methylglutaryl-CoA reductase)
- ATG4A (autophagy related 4A cysteine peptidase)
- ABL1 (ABL proto-oncogene 1, non-receptor tyrosine kinase)
- CCDC86 (coiled-coil domain containing 86)
- MPC2 (mitochondrial pyruvate carrier 2)
- VAV3 (vav guanine nucleotide exchange factor 3)
- SCCPDH (saccharopine dehydrogenase (putative))
- DHCR7 (7-dehydrocholesterol reductase)
- P4HB (prolyl 4-hydroxylase subunit beta)
- APMAP (adipocyte plasma membrane associated protein)
- MARCHF5 (membrane associated ring-CH-type finger 5)
- HSD17B10 (hydroxysteroid 17-beta dehydrogenase 10)
- SCGB1A1 (secretoglobin family 1A member 1)
- PGC (progastricsin)
- CASP7 (caspase 7)
- PSAT1 (phosphoserine aminotransferase 1)
- FOXK2 (forkhead box K2)
- EIF2AK3 (eukaryotic translation initiation factor 2 alpha kinase 3)
- S100P (S100 calcium binding protein P)
- FTL (ferritin light chain)
- PDHA1 (pyruvate dehydrogenase E1 subunit alpha 1)
- RNF187 (ring finger protein 187)
- HSPA4L (heat shock protein family A (Hsp70) member 4 like)
- SLC25A4 (solute carrier family 25 member 4)
- TRIB3 (tribbles pseudokinase 3)
- KCTD2 (potassium channel tetramerization domain containing 2)
- ACADSB (acyl-CoA dehydrogenase short/branched chain)
- GFOD1 (Gfo/Idh/MocA-like oxidoreductase domain containing 1)
- SELENBP1 (selenium binding protein 1)
- PAK1IP1 (PAK1 interacting protein 1)
- MKLN1 (muskelin 1)
- HERPUD1 (homocysteine inducible ER protein with ubiquitin like domain 1)
- ACO1 (aconitase 1)
- DCUN1D2 (defective in cullin neddylation 1 domain containing 2)
- TEX10 (testis expressed 10)
- NARS2 (asparaginyl-tRNA synthetase 2, mitochondrial)
- PCID2 (PCI domain containing 2)
- PSME1 (proteasome activator subunit 1)
- PSME2 (proteasome activator subunit 2)
- NUCB2 (nucleobindin 2)
- IP6K1 (inositol hexakisphosphate kinase 1)
- PYCR1 (pyrroline-5-carboxylate reductase 1)
- NIT1 (nitrilase 1)
- HMOX1 (heme oxygenase 1)
- SPCS2 (signal peptidase complex subunit 2)
- MLF2 (myeloid leukemia factor 2)
- MEN1 (menin 1)
- THAP12 (THAP domain containing 12)
- DHCR24 (24-dehydrocholesterol reductase)
- NUCB1 (nucleobindin 1)
- MFAP4 (microfibril associated protein 4)
- ACAD8 (acyl-CoA dehydrogenase family member 8)
- SLC25A1 (solute carrier family 25 member 1)
- HMGCS1 (3-hydroxy-3-methylglutaryl-CoA synthase 1)
- ABCB6 (ATP binding cassette subfamily B member 6 (LAN blood group))
- VSIG2 (V-set and immunoglobulin domain containing 2)

Set: CRCGN015_HEPG2_48H:G16
sirolimus 10.0 um perturbation at 48 h in HEPG2 (Carcinogenome)
